Organism: Homo sapiens
Source: CM4AI KOLF21J CRISPRi Gene Perturbation Atlas, Harmonizome

Up-regulated genes (249):
ABCA6, ACSF3, ACSM4, ACSS1, ACVR1C, ADAM33, ADGRF5, ADIRF, ADORA3, AHSG, ALDH3B2, ANGPT4, ANGPTL3, ANK2, ANK3, ARHGAP15, ARHGAP36, ARMC12, ARRDC5, ASCL2, B4GALNT2, BBS9, BHMT2, BTBD19, BTG2,
C11orf96, C11orf97, C13orf42, C1orf50, C20orf202, C3orf85, CACNB3, CAMK2A, CCDC166, CD79A, CDH5, CEACAM16, CELF3, CELF6, CEP89, CERS5, CETP, CFAP45, CFAP54, CFAP99, CFB, CHURC1, CIMIP2C, CLEC19A, CLEC3A,
CLEC9A, CLIP4, COL20A1, CPSF4L, CST1, CX3CL1, CXCL13, CXCL14, CXorf65, CYB5R2, DLL4, DNAAF1, DRD2, DUSP10, DUSP7, EMILIN1, EMP1, ENTPD2, ESRP1, FAM169A, FAM187B, FGR, FIMP1, FOXO4, G6PC3,
GAB2, GABRA4, GBA3, GDA, GFY, GJB3, GLOD4, GM2A, GMNC, GOLGA8R, GOSR2, GPR101, GPR75, GRIPAP1, GRM6, GUCA1A, H2BC1, HES2, HHIPL2, HLA-DPA1, HNF4A, HNRNPC, HOGA1, HOMER1, HOPX,
HPR, HRH4, HTR4, ICAM5, IL19, IL1R1, IRGM, ISL2, ISLR2, ITPKA, KBTBD11, KCNE1, KCNK7, KHDC3L, KLK5, KLK7, LCP2, LGALS7B, LHX6, LOXL4, LRRC43, LRRC56, LRRIQ3, LY6S, MAG,
MAP2K1, MBD4, MDFIC2, MGAT4D, MIDN, MORC1, MUC5B, MYOCOS, NBPF3, NDUFS3, NKD2, NKPD1, NLRP10, NLRP3, NLRP6, NOMO1, NPIPA8, NPM2, ONECUT3, OR2A1, OR2AG1, OR51I2, OR52A5, OR52H1, P2RY2,
PABPC1L2B, PADI4, PAX9, PCDHA7, PCDHB3, PCDHGB5, PCLO, PCSK4, PDE1A, PGM3, PHF24, PHOX2A, PI15, PITX3, PLD6, PLEK2, PLEKHG4, PNMA8A, POLR2J2, POU2AF1, PPP1R14C, PROZ, PRRT4, PRSS21, PRSS55,
PTGIR, RAB36, RAB7B, RFPL3, RFTN2, RGS8, RIN1, ROBO4, RTL5, RTL9, S100Z, SCN10A, SCN2A, SERPINB4, SH2D7, SHE, SHMT2, SIM1, SLC10A6, SLC16A11, SLC22A24, SLC22A6, SMIM17, SMIM34, SMLR1,
SMPD1, SOHLH2, SORBS3, SOX10, SPATA22, SPINK6, SRF, SSTR1, STX2, SUGP2, TAOK2, TAS2R50, TBATA, TBX20, TCF25, TEKT5, TEPSIN, TEX101, TEX52, TMC2, TMEM176A, TMEM270, TMEM31, TMPRSS7, TNFRSF14,
TNNI1, TNS3, TRHDE, TRIM41, TSPAN19, TTC21B, UBA7, UBQLNL, UNC13C, UPB1, UPK3A, USP32, VPS25, VWA3A, WBP2, WEE2, WSCD2, ZBTB16, ZC3H11D, ZIC4, ZNF593OS, ZNF648, ZNF804A, ZPBP

Silenced gene: VN1R1
